Organism: Rattus norvegicus
Source: Enrichr library TG GATES 2020
Set type: genes differentially expressed in rat or human cells and tissues after a compound
Resource: https://toxico.nibiohn.go.jp/english/

Genes (2591):
2510039O18Rikl, 2610008E11Rikl, A1cf, Aacs, Aatf, Abca1, Abca8a, Abcb11, Abcb1a, Abcb9, Abcc4, Abcc9, Abcf3, Abhd13, Abhd14a, Abhd16a, Abhd17a, Abhd4, Abitram, Abl2, Ablim3, Abt1, Abtb3, Acaca, Acbd3,
Acer2, Acin1, Ackr4, Acot13, Acsm3, Acss3, Actn3, Actr1a, Actr1b, Actr6, Acyp1, Adam8, Adamts1, Adamts7, Adamts9, Adar, Adcy5, Adgrf5, Adh1c, Adipor2, Adk, Adnp, Adora2b, Adpgk, Adprhl1,
Adprm, Adprs, Adra1b, Adra1d, Adra2a, Adrm1, Aen, Aff4, Afg2b, Afp, Aftph, Agap1, Agfg1, Agfg2, Agl, Agmo, Ago2, Agxt2, Ahctf1, AI837181, Aida, Aif1, Aif1l, Aimp2, Ajuba,
Ak6, Akap1, Akap17a, Akap8, Akip1, Akirin1, Akirin2, Akr1c3l1, Akr1c8, Akt1, Akt1s1, Aktip, Alad, Alcam, Aldh1a3, Aldh5a1, Aldoa, ALDR5, Alg1, Alg10, Alg2, Alkbh1, Alkbh5, AMD2, Amigo1,
Amigo2, Ammecr1l, Ampd2, Anapc16, Angel2, Angptl4, Ankrd13c, Ankrd17, Ankrd24, Ankrd40, Ankrd49, Ankzf1, Ano9, Anp32b, Anxa7, Anxa8, Ap1ar, Ap3b1, Apba3, Apbb2, Apbb3, Apex1, Api5, Aplnr, Apobec2,
Apod, Apol9a, App, Appbp2, Aqp1, Arb2a, Arf6, Arfgap1, Arfip2, Arfrp1, Arglu1, Arhgap1, Arhgap18, Arhgap26, Arhgap42, Arhgap6, Arhgef1, Arhgef12, Arhgef19, Arhgef26, Arid1b, Arid5a, Arih2, Arl10, Arl14ep,
Arl15, Arl2bp, Arl4a, Arl6ip4, Arl8a, Armcx3, Arpc4, Arpc5l, Arpp19, Arsg, Asah2, Asap2, Ascc3, Ascl2, Asf1a, Asl, Asph, Asxl1, Atad3a, Atf1, Atf3, Atf4, Atf5, Atg101, Atg12,
Atg16l1, Atg2a, Atg4d, Atmin, Atp11c, Atp2b2, Atp6v1b2, Atp6v1d, Atp8a1, Atp8b1, Atp8b2, Atp8b4, Atp9b, Atrn, Atrnl1, Atxn3, Atxn7l1, Avpr1a, AY036118, Azin1, Azin2, B3gnt2, B4galt3, Babam2, Bag2,
Bag3, Bag5, Bambi, Baz1a, Bbc3, Bbs2, Bcan, Bcar3, Bcas3, Bckdk, Bcl10, Bcl11a, Bcl11b, Bcl2l1, Bcl2l2, Bcl3, Bcl6b, Bcl7b, Bcl7c, Bclaf1, Bcor, Bet1l, Bfar, Bhlha15, Birc2,
Blcap, Bloc1s2, Bloc1s4, Bltp1, Bltp3a, Blzf1, Bmf, Bmp4, Bnipl, Bod1, Bop1, Borcs8, Brat1, Brd1, Brd8, Brf2, Brix1, Brox, Bsdc1, Bsn, Btbd1, Btbd10, Btbd3, Btbd9, Btg2,
Btg3, Btrc, Bud13, Bud23, Bysl, Bzw1, C10h17orf100, C10h17orf58, C10h1orf35, C11h21orf91, C12h12orf43, C13h1orf53, C14h5orf52, C15h14orf119, C17h5orf24, C17h7orf25, C19h19orf53, C1h11orf24, C1h19orf48, C1h9orf40, C1qtnf1, C20h6orf136, C2h4orf46, C2h5orf22, C5h1orf174,
C5h1orf210, C7h19orf25, C7h8orf33, C8h11orf65, C8h15orf61, C9h2orf69, C9h6orf141, C9orf72, Ca11, Ca14, Ca3, Cables2, Cacna1b, Cacna1i, Cacnb2, Cacul1, Cadm1, Cadps2, Calb2, Camk1g, Camlg, Camsap2, Cant1, Capn10, Capn15,
Capn2, Card10, Cars1, Cars2, Cask, Casp2, Casp3, Castor2, Cavin3, Cbfa2t3, Cbll1, Cc2d1b, Ccar1, Ccdc112, Ccdc120, Ccdc125, Ccdc127, Ccdc137, Ccdc186, Ccdc24, Ccdc25, Ccdc28a, Ccdc59, Ccdc71, Ccdc86,
Ccdc97, Ccer2, Ccl26, Ccn2, Ccne1, Ccne2, Ccng1, Ccnk, Ccnl2, Ccnq, Ccnt2, Ccnyl1, Ccp110, Ccr6, Ccser1, Cdadc1, Cdc20, Cdc25a, Cdc34, Cdc42ep1, Cdc42se1, Cdc50b, Cdca5l1, Cdh2, Cdipt,
Cdk12, Cdk16, Cdk17, Cdk20, Cdk2ap1, Cdk2ap2, Cdk5r2, Cdk9, Cdkal1, Cdkl4, Cdkl5, Cdkn1a, Cdkn1b, Cdkn2aip, Cdkn2d, Cdt1, Cdv3, Cdx2, Cebpb, Cebpd, Cebpg, Cebpz, Cemip2, Cenpl, Cep104,
Cep120, Cep76, Ces1d, Cfh, Cfhr4, CGCT, Cgn, Cgnl1, Cgref1, Cgrrf1, Chad, Champ1, Chchd5, Chchd7, Chd1, Cherp, Chic2, Chmp1a, Chmp1b, Chn2, Chrna2, Chrna7, Chsy1, Chtf8, Ciapin1,
Cideb, Cinp, Cipc, Cirbp, Cirsr, Ciz1, Cks2, Clcn7, Cldnd1, Clec14a, Clk1, Clk2, Cln8, Cmip, Cmss1, Cnga4, Cnih4, Cnksr3, Cnot11, Cnot12, Cnot9, Cnppd1, Cntln, Coa4, Coa7,
Cobl, Cobll1, Cog5, Coil, Col1a2, Col4a5, Colgalt1, Commd6, Commd8, Comtd1, Cops2, Coq10b, Coq8a, Corin, Cox15, Cpap, Cpd, Cpox, Cpped1, Cpsf2, Cpsf6, Cpt1b, Crat, Crbn, Crcp,
Creb3, Crebl2, Crebzf, Creld2, Crppa, Crybg2, Cryz, Csgalnact2, Csnk1a1, Csnk1d, Csnk2a2, Csrp2, Cst8, Cstf1, Cstf2, Cstf2t, Ctdp1, Ctnnal1, Ctnnbl1, Ctps1, Ctps2, Ctsl, Cttnbp2, Ctu2, Cutc,
Cwc22, Cwc25, Cwc27, Cxcl14, Cxcr3, Cxcr5, Cxhxorf38, Cyb561d1, Cyp26a1, Cyp2a3, Cyp7a1, Cyria, Cystm1, Cyth1, Cyth2, Czib, Daam1, Dab1, Dact2, Daxx, Dbr1, Dcaf13, Dcaf7, Dck, Dclre1b,
Dcn, Dcp1b, Dctn4, Dcun1d2, Dcun1d4, Dcun1d5, Ddah1, Ddc, Ddhd2, Ddias, Ddit3, Ddit4, Ddn, Ddx18, Ddx20, Ddx21, Ddx28, Ddx31, Ddx3x, Ddx49, Ddx51, Ddx52, Ddx54, Ddx59, Dedd,
Dedd2, Degs1, Dennd1a, Det1, Dffa, Dgat1, Dgcr8, Dgkq, Dhrs13, Dhtkd1, Dhx30, Dhx38, Dhx8, Dhx9, Dicer1, Dimt1, Dixdc1, Dkc1, Dlg1, Dlgap1, Dlgap5, Dlx3, Dmac1, Dnaaf9, Dnajb12,
Dnajb2, Dnajb9, Dnajc2, Dnajc21, Dnajc30, Dnajc5, Dnlz, Dnm3, Dnmbp, Dock5, Dock8, Donson, Dot1l, Dpep2, Dpf2, Dph3, Dph6, Dpyd, Dram2, Drosha, Dsc2, Dspp, Dtwd1, Dus1l, Dus4l,
Dusp1, Dusp5, Dusp7, Dusp8, Dut, Dux4, Dym, Dync1li2, Dync2h1, Dynll2, Dyrk2, E2f5, Eaf1, Edc3, Edc4, Edil3, Edrf1, Eed, Eef1a2, Eef1d, Eef1e1, Efna5, Ehbp1, Eid2, Eif1-ps3,
Eif1a, Eif1ad, Eif1ax, Eif1b, Eif2ak2, Eif2ak3, Eif2b1, Eif2b3, Eif2b4, Eif2b5, Eif2s1, Eif3a, Eif3b, Eif3c, Eif3d, EIF3J1, Eif4b, Eif4h, Eif6, Eipr1, Elac2, Elapor1, Elf1, Elk4, Elovl1,
Elovl2, Elovl6, Elp4, Elp6, Emc6, Enc1, Enox2, Enpp1, Enpp3, Enpp4, Ensa, Entpd5, Eogt, Eola1, Epb41l5, Epcam, Epha2, Ephb4, Ephx1, Epm2aip1, Eppk1, Eps8l2, Erbb3, Erc1, Ercc4,
Ercc6, Eri2, Ero1a, Erp44, Esf1, Esm1, Esrrb, Esrrg, Ess2, Etl4, Ets2, Etv2, Evi5, Exo5, Exoc2, Exoc5, Exoc6, Exoc6b, Exosc1, Exosc10, Exosc5, Extl1, Ezh1, Ezr, F5,
Faap20, Fabp4, Faf1, Faf2, Fahd1, Fam110c, Fam117b, Fam13a, Fam13c, Fam151b, Fam168b, Fam174a, Fam174c, Fam216a, Fam220a, Fam222a, Fam32a, Fam43a, Fam53a, Fam53c, Fam76a, Fam76b, Fam89b, Fam91a1, Fam98a,
Fan1, Fars2, Fasn, Fastkd3, Fat1, Faxdc2, Fbrsl1, Fbxl14, Fbxl19, Fbxl3, Fbxl5, Fbxo22, Fbxo28, Fbxo30, Fbxo34, Fbxo38, Fbxo45, Fbxo46, Fchsd2, Fdft1, Fdx2, Fdxacb1, Fem1b, Fem1c, Fgfr1op2,
Fgfr4, Fggy, Fhip1b, Fhit, Fig4, Fip1l1, Fiz1, Fkbp5, Fkbpl, Fkrp, Flcn, Flvcr2, Fmo1, Fmo2, Fmo4, Fnbp4, Fndc3a, Fnta, Focad, Foxa3, Foxh1, Foxj2, Foxk2, Foxn3, Fpgt,
Frmd6, Frmd8, Fsaf1, Fto, Ftsj3, Fxr1, Fyttd1, Fzd1, Fzd4, Fzd6, Fzr1, G0s2, G3bp1, G3bp2, Gabarapl1, Gabrq, Gadd45a, Gadd45b, Galm, Gar1, Gart, Gas5, Gbe1, Gbf1, Gbgt1,
Gcfc2, Gck, Gdap2, Gde1, Gdf15, Gemin4, Gemin7, Get1, Gfra2, Ggps1, Ggt7, Ghitm, Ghrl, Gin1, Gins4, Gipc1, Gjd3, Glcci1, Glce, Gle1, Glis2, Glrx3, Glycam1, Glyctk, GM28035,
GM50478, GM7935, GM9833, Gmeb2, Gmfb, Gnai3, Gnat1, Gng2, Gnl2, Gnl3, Golm1, Golt1b, Gopc, Gorab, Gosr1, Gpatch4, Gpbp1, Gpcpd1, Gphn, Gpn2, Gpr146, Gpr155, Gpr162, Gps1, Gpt2,
Grb14, Greb1l, Grem2, Grk6, Grm4, Grtp1, Gse1, Gss, Gstm3, Gstm4, Gtf2f1, Gtf2h1, Gtf3a, Gtf3c3, Gtf3c4, Gtpbp4, Gtse1, Gucy1b2, Guk1, Gzmm, H1f0, H2AW, H2ax, H6pd, Hace1,
Hapstr1, Hcn2, Hcn4, Hdhd2, Hdhd3, Heatr1, Heatr3, Heatr6, Heca, Hectd1, Hectd2, Hectd3, Herc3, Hes1, Hexd, Hexim1, Hey1, Hgh1, Higd1a, Hmgcr, Hmgcs1, Hmox1, Hnrnpa2b1, Hnrnpdl, Hnrnpf,
Hnrnph1, Hnrnpu, Hnrnpul1, Homer1, Hook1, Hps6, Hsdl1, Hsf1, Hspb1, Hspb8, Htatip2, Htr6, Hycc2, Hyls1, Iars1, Icam1, Ice1, Id1, Idh2, Idh3a, Ier2, Ier3, Ier5, Ier5l, Ifit2,
Ifit3, Ifnar1, Ifnar2, Ifngr1, Ifrd1, Ift38, Iftap, Igf2bp3, Igfbp7, Ighe, Ikbip, Ikzf5, Il15, Il1a, Il1r1, Il24, Il33, Il4r, Il6st, Ilf2, Imp3, Impact, Impdh2, Ing3, Inhba,
Inhbe, Inip, Ino80, Inpp1, Inpp5e, Inpp5f, Ints14, Ints15, Ipo11, Ipo13, Ipo4, Ipo5, Iqcc, Iqgap2, Irak1, Irak2, Irf1, Irf2bpl, Irf6, Irf7, Irf9, Irs1, Irs3, Irx1, Isca1,
Isg20, Isl1, Islr, Ist1, Itfg2, Itga5, Itgae, Itgam, Itgav, Itpr2, Ivd, Ivns1abp, Iws1, Jagn1, Josd1, Jrk, Jun, Junb, Jund, Kank2, Kansl2, Kansl3, Kat14, Kat2a, Kat2b,
Kat5, Kat7, Kbtbd2, Kcnab2, Kcnc3, Kcnc4, Kcnh4, Kcnj11, Kcnj15, Kcnj3, Kcnj4, Kcnj8, Kcnk5, Kctd10, Kctd20, Kctd5, Kctd9, Kdm2b, Kdm3a, Kdm5a, Kdm5c, Kdm6b, Kdm8, Keap1, Khdc4,
Kiaa0232, Kiaa0319l, Kiaa0586, Kiaa1958, Kif16b, Kif20a, Kif5b, Kin, Klc3, Klf10, Klf11, Klf12, Klf3, Klf6, Klf9, Klhl18, Klhl21, Klhl22, Klhl23, Klhl40, Klhl9, Klkb1, Kmo, Kmt2e, Kmt5b,
Kpna4, Kpnb1, Kprp, Kras, Krr1, Krt71, Krtap1-1, Kti12, Kxd1, Kynu, L3mbtl2, Lama3, Lama5, Lamc1, Large1, Larp7, Lasp1, Lats2, Lce3d, Lclat1, Lcmt2, Ldaf1, Ldlrap1, Lemd2, Leng1,
Leng8, Leo1, Lgi3, Lgsn, Lif, Lig4, Limk2, Lims2, Lin7a, Lin7c, Lix1l, Llph, Lmna, Lmo4, Lmo7, LOC100361067, LOC100909675, LOC100910237, LOC100910319, LOC100910524, LOC100911033, LOC100911193, LOC100911553, LOC100912002, LOC100912041,
LOC100912093, LOC100912167, LOC100912606, LOC102546784, LOC102547113, LOC102547155, LOC102547700, LOC102548374, LOC102548694, LOC102548988, LOC102549197, LOC102549278, LOC102549726, LOC102549942, LOC102550606, LOC102550824, LOC102550999, LOC102551251, LOC102552343, LOC102552369, LOC102553109, LOC102553465, LOC102553917, LOC102554026, LOC102554078,
LOC102554398, LOC102554695, LOC102554877, LOC102555078, LOC102555400, LOC102556004, Med14, LOC108449882, LOC501038, Loricrin, Lox, Loxl1, Lpgat1, Lpl, Lpp, Lrat, Lrba, Lrfn1, Lrig3, Lrp1, Lrp10, Lrp2, Lrpprc, Lrrc20, Lrrc27,
Lrrc41, Lrrc47, Lrrc4b, Lrrc57, Lrrfip1, Lrtm2, Lsg1, Lsm2, Ltbp3, Ltbr, Lto1, Ltv1, Luc7l1, Luc7l3, Lurap1l, Ly6h, Lyar, Lyrm2, Lysmd2, Lysmd3, Lyst, Lzic, Macir, Mad1l1, Mad2l1bp,
Maff, Mafg, Mafk, Magee1, Magohb, Magt1, Mak16, Malsu1, Mamdc2, Maml1, Maml2, Man1a1, Man2a1, Map2k6, Map3k11, Map3k3, Map3k6, Map7d2, Mapk1ip1l, Mapk6, Mapkapk3, Mapkapk5, Mark2, Mars1, Mat2a,
Mbd1, Mbd6, Mbip, Mbnl1, Mboat1, Mcat, Mcl1, Mcm7, Mcrs1, Mcts2, Mcur1, Mdm2, Mdm4, Me3, Med1, Med10, Med27, Med7, Mef2d, Megf6, Meis1, Men1, Metap1, Mettl13, Mettl14,
Mettl15, Mettl16, Mettl3, Mex3b, Mex3c, Mex3d, MFAP1B, MFSD14A, Mga, Mgam, Mgll, Mgp, Mia3, Micall1, Micu3, Midn, Mier1, Mier3, Mif4gd, Mims2, Minar2, Mindy3, Minpp1, Mios, Mipep,
Mir351, Mllt1, Mllt3, Mlph, Mme, Mnat1, MOBQ2, Mogs, Morc2, Morc3, Mpdz, Mphosph10, Mphosph6, Mplkip, Mpp2, Mreg, Mrm3, Mroh7, Mrpl38, Mrpl47, Mrpl49, Mrpl50, Mrpl57, Mrpl9, Mrps18b,
Mrps2, Mrps30, Mrps33, Mrrf, Mrs2, Mrtfb, Mrto4, Msantd2, Msi2, Msmo1, Mta2, Mtdh, MTERF1A, Mtf1, Mtf2, Mthfsd, Mtmr11, Mtpap, Mtr, Mtx3, Muc5ac, MUP8, Myadm, Mybbp1a, Mybl1,
Mybl2, Myc, Mycbp2, Myd88, Mylk, Myo10, Myo1d, Myo1e, Myo5b, Myrf, Myrip, Mysm1, Mzt1, N4bp1, N4bp2, Naa12, Naa15, Naa20, Naa30, Naa40, Nadk2, NAIP3, Nanp, Nap1l1, Nat10,
Nat2, Nat8, Nbas, Nbn, Ncaph2, Ncbp1, Ncdn, Nceh1, Nckap5l, Ncoa1, Ncoa5, Ncoa6, Ncor1, Ndufaf4, Necab2, Nectin2, Cdk8, Nedd9, Negr1, Nek9, Nenf, Net1, Nfe2l1, Nfe2l2, Nfia,
Nfib, Nfkb2, Nfkbiz, Nfrkb, Nfya, Ngb, Ngdn, Ngrn, Nhej1, Nhlrc2, Nifk, Nip7, Nkain4, Nkap, Nkiras1, Nkiras2, Nle1, Nlgn3, Nlk, Nln, Nmd3, Nmnat2, Nmnat3, Nmrk1, Nnt,
Noa1, Nob1, Noc2l, Noc4l, Nol11, Nol12, Nol4, Nol6, Nol8, Nol9, Nolc1, Nop14, Nop16, Nop2, Nop53, Nop56, Nop58, Nop9, Nopchap1, Nos1ap, Notch1, Nox4, Npat, Npepl1, Nploc4,
Nr0b1, Nr1d2, Nr1h4, Nr2c1, Nr2c2ap, Nr3c1, Nr3c2, Nrbp2, Nrep, Nrm, Nsa2, Nsmce2, Nsmce3, Nsun4, Nsun5, Nt5dc1, Ntmt1, Nucleolin, Nudt4, Nufip1, Nufip2, Nup153, Nup155, Nup54, Nup58,
Nup62, Nup85, Nupr1, Nus1, Nusap1, Nvl, Nxt1, Obp3, Odc1, Odf2, Oga, Onecut2, Oprm1, Orai1, Orai3, Orc4, Osbpl1a, Oser1, Osgep, Osgin1, Osgin2, Otub2, Otud1, Otud4, Otud6b,
P2rx5, Pa2g4, Pabir1, Pabpc1l2a, Pabpc4, Pabpn1, Pafah1b1, Pafah1b2, Paip2, Pak1ip1, Pak3, Palmd, Papola, Papss2, Paqr7, Paqr8, Pard3, Pard6b, Parl, Parp16, Patj, Patl1, Pax4, Paxbp1, Paxip1,
Pcbp2, Pcbp4, Pcca, Pcdh20, Pced1b, Pcf11, Pcgf1, Pcgf3, Pcgf5, Pcgf6, Pcif1, Pcna, Pcnx1, Pcsk7, Pcsk9, Pdcd11, Pdcd2, Pdcd6ip, Pde3b, Pde6g, Pde7b, Pdf, Pdgfa, Pdia4, Pdp1,
Pdp2, Pdrg1, Pdss2, Pdzrn3, Peli1, Peli2, Pelo, Per2, Pes1, Pex10, Pfdn4, Pfkm, Pgam5, Pgap6, Pgpep1, Phax, Phc2, Phf14, Phf21a, Phf23, Phf3, Phkb, Phlda2, Phlda3, Phldb2,
Phospho2, Phrf1, Pi4k2b, Pi4kb, Pias3, Pias4, Pigm, Pigy, Pik3c2g, Pim3, Pinx1, Pisd, Pithd1, Pkhd1l1, Pkn1, Pkp1, Pkp2, Pkp4, Pla2g12a, Pla2g2f, Plaat1, Plaur, Plcb1, Plcb2, Plce1,
Plcxd2, Pld1, Plek2, Plekha1, Plekhf2, Plekhh1, Plekhm2, Plin2, Plk2, Pln, Plpbp, Plpp2, Plpp3, Plpp4, Plpp5, Plpp6, Plpp7, Plxna1, Plxna2, Plxna3, Plxnb1, Pmepa1, Pmm1, Pnisr, Pno1,
Pnrc1, Pnrc2, Poc1b, Podxl, Pofut2, Polb, Pole4, Polr1b, Rpa2, Polr1c, Polr1d, Polr1e, Polr1f, Polr1g, Polr1h, Polr2a, Polr2d, Polr2m, Polr3a, Polr3d, Polr3e, Polr3f, Pom121, Pomgnt1, Pop1, Pop7,
Pou2f3, Ppan, Ppard, Ppat, Ppcs, Ppil4, Ppl, Ppm1d, Ppm1g, Ppm1h, Ppm1k, Ppm1l, Ppp1r10, Ppp1r15a, Ppp1r2, Ppp1r21, Ppp1r3b, Ppp1r8, Ppp2ca, Ppp2cb, Ppp2r1b, Ppp2r2a, Ppp2r2b, Ppp2r2d, Ppp2r5e,
Ppp3ca, Ppp4r1, Ppp4r2, Ppp4r3a, Ppp4r3b, Pprc1, Prcd, Prdm4, Preb, Prelid3b, Prex1, Prim2, Prkaa1, Prkab2, Prkag2, Prkce, Prkdc, Prkrip1, Prkx, Prm2, Prmt2ip, Prmt5, Prmt7, Prnp, Prob1,
Proser1, Prpf3, Prpf38a, Prpf38b, Prpf39, Prpf4, Prpf4b, Prr13, Prr14l, Prrc2a, Prss27, Prtg, Psd3, Psmd12, Psmd3, Psmd5, Psmd7, Psme1, Psme4, Psmg2, Psmg3, Psph, Ptbp1, Ptcd1, Ptger3,
Ptpa, Ptpn1, Ptpn21, Ptpn23, Ptprd, Ptprk, Ptprm, Ptrh2, Puf60, Pus1, Pus3, Pus7l, Pvr, Pwwp2a, Pxmp4, Pygl, Pygo2, Qars1, Qsox2, Qtman, Qtrt1, R3hdm1, R3hdm2, Rab20, Rab21,
Rab23, Rab24, Rab30, Rab33b, Rab35, Rab38, Rab40b, Rab40c, Rab6a, Rabgap1l, Rabgef1, Rabggtb, Rad17, Rad23a, Rad51b, Rad52, Rae1, Raf1, Ralbp1, Ralgapa1, Ralgapb, Ramac, Ranbp17, Ranbp6, Rangap1,
Rap1gds1, Rap2c, Rarb, Rars1, Rasal2, Rasgrf1, Rasgrf2, Rassf1, Rb1, Rbbp6, Rbfa, Rbfox2, Rbm10, Rbm15, Rbm17, Rbm18, Rbm22, Rbm27, Rbm34, Rbm38, Rbm42, Rbm43, Rbm48, Rbm4b, Rbm8a,
Rbms3, Rbp7, Rbsn, Rcan1, Rcan2, Rcbtb1, Rcc2, Rcn2, Rcor3, Rdh14, Reep3, Reg1a, Rela, Rell1, Reln, Relt, Rem2, Reps1, Reps2, Resf1, Retnla, Rexo1, Rffl, Rfng, Rfwd3,
Rfx1, Rfx5, Rfxap, RGD1309310, RGD1311745, Rgp1, Rgs2, Rgs4, Rhbdf1, Rhbdl3, Rhob, Rhog, Rhot2, Rictor, Rif1, Rimkla, Rin2, Ring1, Riok1, Riok2, Riok3, Riox1, Riox2, Ripk1, Ripk2,
Ripk4, Rlf, Rmi1, Rmp24, Rnd1, Rnd3, Rnf103, Rnf126, Rnf138, Rnf139, Rnf144a, Rnf146, Rnf151, Rnf166, Rnf169, Rnf187, Rnf19a, Rnf215, Rnf25, Rnf31, Rnf4, Rnf44, Rnf6, Rngtt, Rnls,
Rnmt, Rnps1, Rora, Rpf2, Rph3al, Rpia, Rpl7l1, Rpn1, Rpp14, Rpp25l, Rpp38, Rpp40, Rprd1b, Rps13, Rps24, RPS4L, Rps6ka4, Rpusd4, Rraga, Rragc, Rrp1, Rrp12, Rrp15, Rrp1b, Rrp7a,
Rrp8, Rrs1, Rrs1-ps9, Rsad2, Rsrc1, Rsrc2, RT1-Ba, Rundc3a, Rwdd2b, Rwdd3, Rxrb, Rxrg, Rybp, S1pr1, S1pr2, S1pr3, Sac3d1, Sack1h, Safb2, Sall1, Samd8, Sap30l, Sars1, Sav1, Saxo4,
Sbds, Sbf1, Sbno2, Scaf1, Scaf11, Scaf4, Scaf8, Scamp4, Scaper, Scfd1, Scfd2, Scn10a, Scnm1, Scpep1, Scrib, Scrn1, Scyl2, Scyl3, Sdad1, Sdc4, Sde2, Sec16b, Sec22b, Sec24b, Sec24c,
Sec24d, Secisbp2, Selenon, Sema6c, Senp2, Senp3, Senp7, Sergef, Serp2, Serpina12, Serpinb12, Serpinb3, Serpinb9, Sertad1, Sertad2, Sesn1, Sesn2, Setd2, Setd4, Setd7, Sf1, Sfmbt2, Sfrp2, Sfxn5, Sgcb,
Sgtb, Sh2b1, Sh2b3, Sh3bgrl, Sh3bp5l, Sh3gl2, Sh3gl3, Sh3glb1, Sh3kbp1, Shank2, Shc1, She, Shld2, Shroom1, Siae, Siah1, Sik1, Sik2, Sike1, Simc1, Sin3b, Siral2, Skic3, Slain2, Slc10a3,
Slc14a2, Slc16a6, Slc16a7, Slc1a2, Slc1a4, Slc20a1, Slc22a23, Slc22a25, Slc22a30, Slc24a2, Slc25a12, Slc25a15, Slc25a21, Slc25a28, Slc25a29, Slc25a32, Slc25a33, Slc25a45, Slc25a46, Slc25a51l1, Slc26a1, Slc30a1, Slc31a2, Slc35a4, Slc35b2,
Slc35b3, Slc35e1, Slc35e3, Slc35f1, Slc35f6, Slc38a2, Slc38a9, Slc39a10, Slc39a6, Slc3a2, Slc41a1, Slc49a4, Slc4a2, Slc4a4, Slc5a6, Slc61a1, Slc6a20b, Slc6a8, Slc7a1, Slc7a6os, Slc9a9, Slco1b2, Slco2a1, Slirp, Sltm,
Slu7, Slx1b, Slx4ip, Smad1, Smad4, Smad5, Smagp, Smarca2, Smarca5, Smarcd2, Smcp, Smg5, Smg8, Smim15, Smim26, Smim7, Smn1, Smoc1, Smpd3, Smyd3, Snap29, Snapc1, Snapc4, Snapc5, Snd1,
Snhg11, Snrnp48, Snrpb2, Snrpd3, Snrpf, Snx14, Snx16, Snx18, Snx24, Snx25, Snx27, Socs5, Son, Sorbs1, Sorbs2, Xdh, Sorl1, Sowahb, Sowahc, Sox13, Sox6, Sparc, Spast, Spata2L, Spata46,
Specc1, Spice1, Spidr, Spin4, Spmap2, Sppl2a, Sppl2b, Sppl3, Spring1, Sprtn, Spry1, Spryd4, Spryd7, Spsb1, Spsb3, Sptan1, Sptbn1, Sptbn2, Sqor, Srbd1, Srd5a3, Srek1, Srfbp1, Srgap2, Srpk1,
Srpk3, Srrm1, Srsf11, Srsf2, Srsf4, Srsf5, Srsf6, Srxn1, Ss18, Ssbp2, Ssr3, ST7-OT3, Stac3, Stard4, Stat3, Stbd1, Stk17b, Stk24, Stk35, Stk39, Stk40, Stradb, Strbp, Strn4, Stx8,
Stxbp6, Sugp1, Sugp2, Sult1c2a, Dst, SUPT16, Supt20h, SUPT3, Supt5-rs1, SUPT6, Surf6, Svil, Swsap1, Swt1, Syce3, Syf2, Syn1, Syn2, Syne2, Syngr2, Synj1, Synpo, Sys1, Syt7, Tab1,
Tab3, Tacc2, Tacc3, Tada2b, Taf1c, Taf1d, Taf2, Taf4, Taf4b, Taf5, Tafa2, Tap1, Tars3, Tasor2, Tatdn2, Tax1bp3, Tbc1d10b, Tbc1d13, Tbc1d2, Tbc1d25, Tbc1d31, Tbc1d8b, Tbcc, Tbcd, Tbcel,
Tbk1, Tbl1x, Tbl3, Tbpl1, Tbrg4, Tbx19, Tbxa2r, Tc2n, Tcaim, Tcea3, Tceal9, Tcerg1, Tcf12, Tcf7l2, TCPM1, Tcta, Tdg, Tdp1, Tead1, Tead3, Tead4, Tefm, Tent4a, Tent5a, Terf2,
Terf2ip, Tex10, Tex30, Tfam, Tfb2m, Tfe3, Tfip11, Tfpt, Tgif1, Tgs1, Thada, Thap11, Thap7, Them4, Thg1l, Thnsl1, Thoc3, Thoc5, Thrb, Thyn1, TIC1, Timcc, Timm10, Timm10b, Timm22,
Timm8a1, Timm9, Timp1, Tiparp, Tjap1, Tln2, Tlnrd1, Tm2d3, Tma16, Tmbim7, Tmcc3, Tmed1, Tmem11, Tmem115, Tmem120a, Tmem141, Tmem147, Tmem163, Tmem17, TMEM170, Tmem177, Tmem183a, Tmem184b, Tmem185b, Tmem186,
Tmem192, Tmem213, Tmem222, Tmem230, Tmem239, Tmem245, Tmem250, Tmem259, Tmem273, Tmem41a, Tmem42, Tmem43, Tmem59l, Tmem62, Tmem64, Tmem68, Tmem82, Tmem86a, Tmem87a, Tmem87b, Tmlhe, Tnfaip1, Tnfrsf12a, Tnfrsf1a, Tnik,
Tnip2, Tnk2, Tnmd, Tnni1, Tnni2, Tnpo2, Tnrc6a, Tnrc6b, Tns2, Tob1, Tollip, Tom1l2, Tomm20, Tomm5, Topors, Tor1a, Tor1b, Tor2a, Tox4, Tp53bp2, Tp53inp1, Tp53rkb, Tpbgl, Tpm4, Tppp,
Tpr, TPRGL, Tpst2, Tra2a, Traf2, Traf4, Traf6, Trak2, Trappc14, Trappc5, Trex1, Trib1, Trib3, Trim16, Trim17, Trim2, Trim25, Trim27, Trim28, Trim3, Trim32, Trim36, Trim41, Trim46, Trim47,
Trim62, Trim65, Trim8, Trio, Trit1, Trmt1, Trmt10c, Trmt2a, Trmt6, Trmt61a, Trmt9b, Trpv5, Trpv6, Trub1, Tsc22d1, Tsc22d2, Tsen15, Tsen54, Tslig2, Tspyl1, Tsr1, Tsr3, Tssc4, Tst, Tstd3,
Ttc3, Ttc7a, Tti2, Ttll10, Ttpal, Tubb4a, Tubb4b, Tubb6, Tulp2, Tusc2, Tut1, Twnk, Txlna, Txnip, Txnl4b, Txnrd1, Tyms, Tyw2, Tzmp1, U2af1, U2af1l4, U2surp, Uap1l1, Uba2, Ubac1,
Ubap1, Ube2b, Ube2d3, Ube2e1, Ube2f, Ube2g2, Ube2i-ps4, Ube2j1, Ube2j2, Ube2n, Ube2o, Ube2ql1, Ube2s, Ube2v2, Ube2z, Ubiad1, Ubl3, Ubl4a, Ubl5, Ubl7, Ublcp1, Ubn1, Ubqln4, Ubr1, Ubr3,
Ubr4, Ubtd2, Ubtf, Ubxn2a, Uck1, Ufd1, Ufl1, Ugp2, Ugt2b1, Uhrf1, Uhrf2, Ulk1, Umps, Unc119b, Unc13b, Unc45a, Unc50, Unkl, Upf3a, Upf3b, Uqcc4, Urb1, Urb2, Urgcp, Uros,
Usb1, Usf2, Usp1, Usp10, Usp19, Usp27x, Usp29, Usp36, Usp38, Usp7, Usp9x, Uspl1, Utp14a, Utp15, Utp25, Utp3, Utp4, Utp6, Uvrag, Vars1, Vcf1, Vcpip1, Veph1, Vhl, Vill,
Vma12, Vma22, Vps13b, Vps18, Vps41, Vps4a, Vps8, Vps9d1, Vti1a, Vwa5b2, Wac, Wasl, Wbp4, Wdcp, Wdfy2, Wdr12, Wdr3, Wdr38, Wdr43, Wdr45, Wdr46, Wdr48, Wdr70, Wdr74, Wdr75,
Wdr82, Wee1, Whr1, Wipi1, Wiz, Wnt2, Wnt2b, Wrap73, Wrn, Wrnip1, Wsb1, Wsb2, Wtap, Wwox, Xab2, Xiap, Xpnpep2, Xpo5, Xpo6, Xpot, Xrcc4, Xtbd1, Yars1, Ybx3, Yipf3,
Yju2b, Ypel5, Yrdc, Ythdf1, Ythdf2, Ywhag, Ywhah, Ywhaz, Yy1, Zan, Zbtb1, Zbtb11, Zbtb2, Zbtb20, Zbtb21, Zbtb22, Zbtb34, Zbtb35, Zbtb39, Zbtb42, Zbtb5, Zbtb6, Zbtb7a, Zbtb7b, Zc3h13,
Zc3h15, Zc3h4, Zc3h8, Zcchc10, Zcchc12, Zcchc14, Zcchc3, Zcrb1, Zdhhc13, Zdhhc14, Zdhhc19, Zfand2a, Zfand5, Zfas1, Zfhx3, Zfhx4, Zfp111, ZFP114, Zfp142, Zfp143, Zfp180, Zfp202, Zfp212, Zfp213, Zfp219,
Zfp236, Zfp260, Zfp266, Zfp27, Zfp277, Zfp280d, Zfp281, Zfp287, Zfp292, Zfp318, Zfp322a, Zfp330, Zfp367, Zfp36l2, Zfp395, Zfp445, Zfp451, Zfp455l1, Zfp467, Zfp496, Zfp511, Zfp512, Zfp513, Zfp518a, Zfp518b,
Zfp568, Zfp574, Zfp575, Zfp579, Zfp592, Zfp593, Zfp597, Zfp598, Zfp61, Zfp612, Zfp622, Zfp639, Zfp655, Zfp664, Zfp672, Zfp68, Zfp688, Zfp703, ZFP750, Zfp764l1, Zfp770, Zfp772, Zfp777, Zfp830, Zfp84,
Zfp846, ZFP862-PS, Zfp869, Zfp874b, Zfp90, Zfp94, Zfp955a, Zfpm1, Zfr, Zfyve1, Zfyve27, Zgpat, Zhx2, Zic2, Zkscan1, Zkscan3, Zkscan5, Zmat3, ZMIZ1OS1, Zmym1, Zmym2, Zmym4, Zmym5, Zmynd19, ZNF346,
ZNF35, ZNF436, Znhit2, Znrd2, Znrf2, Zrsr2-ps1, Zscan12, Zscan21, Zswim1, Zswim5, Zswim8, Zup1, Zxdb, Zyx, Zzz3

Gene list: 6hr nitrosodiethylamine
